Gene set: Sulforaphane 5-Aza-2 Deoxycytidine Melanoma GSE127252 1
Species: Mus musculus
Database: Enrichr library RNAseq Automatic GEO Signatures Mouse
Study: GSE127252
Set type: genes differentially expressed between conditions of a GEO RNA-seq study

Up-regulated or higher (250):
9130008F23Rik, A330044P14RIK, Abhd4, Acadvl, Ace, Acot2, Adam1a, Agpat2, Ahnak2, Amhr2, Angptl4, Anxa11, Apobr, Apod, Arap3, Armcx4, Atp10b, Bcam, Bglap2, Bmal2, Btbd19, Btg2, C1qtnf6, C920009B18Rik, Carhsp1,
Cbs, Ccdc63, Ccdc80, Ccl5, Ccs, Cd37, Cd81, Cda, Cdc42bpg, Cdkn1a, Ces2e, Cfap251, Cfap70, Chrnb1, Clxn, Col7a1, Coro1a, Cp, Cpz, Ctsf, Ctsh, Cux2, Cxcl10, Cyb561, Dbndd2,
Dennd2c, Des, Dglucy, Dnai2, Dnai3, Dnhd1, Dusp23, Dusp4, Dusp6, Dyrk3, Elmod3, Eno2, Ephx1, Fam234a, Fchsd1, Garin1a, Gclm, Ghdc, Gla, Gm10221, Gm10243, Gm10290, Gm12537, Gm12751, Gm13341,
Gm13864, Gm14111, Gm15899, Gm18537, Gm20656, Gm20683, Gm28035, Gm29216, Gm3222, Gm4045, Gm42878, Gm43540, Gm4575, Gm5931, Gm6170, Gm6316, Gm6736, Gm7206, Gm7336, Gm8797, Gm9821, Gm9920, Gpx3, Gsta3, H1f2,
H2-DMb1, H2-T7, H2ac25, H2bc4, Has3, Hbegf, Hdc, Hmga1b, Hmox1, Hoxa11, Hrct1, Ifi203, Ifit3b, Ifitm2, Ifitm3, Il4i1, Immp2l, Inka2, Inpp5j, Irak2, Irs2, Itga2b, Jup, Kcnd1, Kctd12,
Lancl1, Lpin1, Ltbr, Lzic, Maff, Man2b2, Maoa, Map3k6, Mapk1ip1, Matk, Mdga1, Mest, Mfsd2b, Mllt11, Mmrn2, mt-Co1, mt-Cytb, mt-Nd2, mt-Nd4, mt-Nd4l, mt-Nd5, mt-Nd6, Ndor1, Niban1, Nlgn3,
Nnmt, Notch3, Tec, Odad4, Or2q2-ps1, Osr2, Pcdh12, Pde6g, Per2, Pgap6, Ggt1, Phf1, Pierce1, Pkhd1, Plcd4, Plk2, Plod1, Plp2rt, Plpbp, Plscr2, Ppcdc, Ppcs, Ppp1r15a, Prkcq, Prr5,
Psd2, Rasa4, Rchy1, Rnf169, Rpl35a-ps2, Rpl35a-ps3, Rpl35a-ps4, Rpl35a-ps6, Rpl36a, Rps15a-ps3, Rras, Rundc3a, Rusc1, S1pr2, Sat1, Scn1b, Sec11c, Sec61g-ps2, Sema4a, Sema4f, Serinc3, Sesn2, Shank2, Shisa5, Sidt2,
Slc12a4, Slc16a5, Slc19a2, Slc22a17, Slc25a34, Slc2a9, Slc37a1, Slc38a3, Slc66a2, Smad7, Spaar, Spry2, Spry4, Stx3, Tap1, Tbc1d2, Tcn2, Tgfbr2, Thap1, Thbs2, Timm8b, Tinagl1, Tmem181b-ps, Tmem202, Tmem278,
Tmem40, Tppp3, Tprn, Tpt1-ps3, Trf, Trib1, Trp53inp1, Tsc22d1, Tubb4a, Ubald1, Unc13d, Uqcr10, Uty, Vasp, Wfdc3, Wfikkn2, Wnt9a, Zcchc24, Zcchc4, Zfas1, Zfp1002, Zfp1007, Zfp346, Zfyve27, Zscan2

Down-regulated or lower (250):
Mef2c, Pibf1, Clvs1, Gpc1, Mxd3, Gm6863, Cracd, Ncapd3, Cavin2, Nuf2, Usp45, Scn8a, Rabl2, Bub1, Nol7, Ddx59, Kif15, BC055324, Magoh, Knl1, Pcdhga3, Virma, Ets1, Haus4, Cdc45,
Ldlrad3, Dut, Ehhadh, Arhgap19, Gm6900, Tmprss11b, Nasp, Gm14322, Gm42791, Pclaf, E2f8, Rbbp8, Nedd1, Tbxas1, Spast, Slain1, Lrba, Skp2, Ccdc34, Aspm, Brip1, Tk1, Baz2b, Chn2, Calm2,
Sass6, Gm2026, Srbd1, Pdzrn3, Brd9, Mtfr2, Sestd1, Idh2, Cenpf, Elp4, Qki, Cntfr, Cdh13, Cnot6, Nrp2, Fancb, Kif11, Ptma, Kif14, Brdt, Rad54l, Gm37240, Cfap54, Rfc2, Rpa2,
Tram1, Hnrnpul1, Vps13b, Neil3, Maged1, Gm2606, Rpl5, Gm13611, Sumo2, Prr11, Ccnb1, Tmem163, Cdc25c, Rgcc, Dars2, Ust, Psmc6, Ugt8a, Gm7816, Pkn2, Ckap2l, Anp32e, Gcfc2, Ccnb2, Ankfn1,
Mdc1, Smc4, Cit, Trim2, Depdc1a, Pole2, Pcna, Ncapd2, Fam98b, Rad21, Gm9027, Spidr, Gm11847, Fam241a, Gm4462, Fndc9, Arl10, Tjp2, Gm21596, R3hdm1, Bub1b, Hnrnpa3, 1700025G04Rik, Ncapg, Phf20,
Zfp41, Klhl30, Gm3470, Clspn, Smc2, Ncapg2, Gen1, Hmgn5, Mapkap1, Zfp277, Fer, Pds5b, Cep57, Pold3, Cdca3, Mars1, Kntc1, Frs2, Gpd2, Idi1-ps1, Wdr76, Fam114a1, Polq, Gulp1, Dclk1,
Wdhd1, Spag5, Blm, Usp6nl, Mastl, Gm14586, Sp3, Sgo2a, Hnrnpab, Hmgb1, Birc5, Sbf2, Zfp748, Mad1l1, Erbb3, Ptbp3, Ska1, Alg9, Dek, Hells, Cdkn3, Ammecr1, Pbk, Epas1, Elapor2,
Nid1, H2az2, Septin11, Vmn1r-ps128, Akt3, Tti1, Gm16867, Sh2d4a, Knstrn, Mthfd1l, Fignl1, Parpbp, Smc3, Wdr62, Gm10163, Tex13b, Lig1, Eef2k, Fkbp2, Snx7, Tmod3, Aff3, Rpp30, Slco2a1, Papss1,
Top2a, Iqgap2, Rps6kb1, Psip1, Sp4, Gm7729, Cenph, Terf1, Ndufa12-ps, Tgfa, Troap, Rps6-ps3, Gm13394, Cntln, Cip2a, Nup58, Med14, Pacs1, Rad51b, Sfpq, Rbl1, Atad2, Ankef1, Septin10, Ccna2,
Cdca2, Mki67, Rims2, Gm12161, Gm2308, Fabp5, Ctdsp2-ps, Plk4, Pbrm1, Rttn, Mgat5, Snrpd1, Dock7, Paxip1, Cbx3, Nt5dc1, Atg4a, Rif1, Gm5446, Gm13237, Anp32a, Dbf4, Evl, Pdgfra, Insc
